GSE236437 0 V 3 ALDOSTERONE HUMAN
Homo sapiens, Enrichr library RummaGEO DrugPerturbations 2025

Study: GSE236437
Set type: genes differentially expressed after treatment with a drug or compound
Resource: https://rummageo.com/

Up-regulated or higher (1765):
B3GNT7, RSBN1, FBXO8, TENT5C, MID2, RAB9A, DYRK3, PRKAR2B, AFF4, ARK2N, SLC6A17, SHISA3, TP53INP2, PBX1, OTUD1, ANKRD9, SINHCAF, SANBR, ZBTB22, ANKRD13C, APOA4, SLC36A4, POGK, NDFIP2, STON2,
LRIG3, RUBCN, DGKG, GAB2, FBXO17, ITPRIP, OCRL, YIPF6, GCNT1, MEIS1, LFNG, MFSD6, KIF2C, TRIB1, SORBS2, SRRM4, AURKAIP1, BTN2A1, C1orf198, MARCHF7, BMP2K, MYL12A, CDC25C, OXCT2, PPP1R15A,
SNPH, STT3B, CLDND1, EIF4G2, MTFR2, MAP3K20, CSNK1D, TEAD1, SLC1A5, CDR2, NFIL3, PPP2R1A, ADAM10, GPATCH2, RNF38, CNPY3, PRRC1, ZCCHC24, FERMT2, ITGA7, CKS2, BPNT2, ABLIM2, ENO3, LDLRAD4,
ADORA2B, RFX6, RHOA, KDM5C, CFL2, ENTPD4, CD163L1, TPM4, PTPN3, INPP4B, MORC3, SLC35H1, MNT, SPTB, GPAT3, KIF4A, FASN, PLPP5, PAQR9, PHLPP1, NIPSNAP2, STRN3, SFT2D1, CXorf38, UGP2,
TMBIM6, POFUT2, SARAF, AKAP13, SERINC3, SH3GLB1, GAREM1, RUMY2, ABCB10, YARS1, CRTAP, YPEL4, TOM1, STT3A, SKIC2, RUMY1, GNE, MAFK, GALNT2, SLC17A5, CRAMP1, TMEM50A, CAMK2D, LOC102724428, P2RY2,
AKAP8L, SLC8A1, KLHL36, CA2, TDRD3, C11orf96, DCAF10, CEP55, NCK2, REEP4, APOLD1, PHLDB3, FAM8A1, LARP4, GALK2, RAB11FIP2, WDR62, ZNF322, HIPK3, GABPB1, GNG12, KREMEN1, CKS1B, RHOB, STIM2,
RBL2, RBM15, OGA, CACNA1H, PCGF5, FUNDC2, TOR1AIP1, PGM2L1, ASPM, ATP8B1, NKX3-1, ADAM9, SFRP1, PIP4P1, PDE4DIP, ABCC1, SESN1, RB1CC1, MTO1, MRPS24, DCAF7, ATP1B1, PLA2G6, ANLN, EIF5A2,
UVRAG, LCORL, ZIC5, RASSF8, EIF1, ERRFI1, RFX5, CREB3L2, PDK4, ANO6, SERPINB6, RTN3, SOX4, ENO2, GOLGA8B, CYTH3, SLC49A4, REEP5, EIF2AK3, AGAP3, ADPGK, LATS2, TDP1, TMEM158, BHLHE40,
MOSPD1, SEC23A, SOS2, AKAP10, MANF, FOXC2, WSCD1, CPEB4, TSC22D2, ANKZF1, CENPA, AK3, SPRY2, MANBA, FBXO45, DYNC1I2, UFL1, WEE1, FOSL2, CCSAP, PDHX, STOM, ARHGAP19, ARIH2, LTBP1,
ZNF335, APOL6, GLT8D1, PLEKHG1, LRRN1, AURKB, SLC4A7, NEFM, EEA1, LIN52, LMO7, YIPF5, TNFAIP8, COPB1, PPP1R12B, CEP97, LRP11, RPS6KA5, DSN1, HEPHL1, GOLGA2, GPN1, WDR55, HP1BP3, CCNDBP1,
MYCBP2, PTPN1, HOXA5, PPP2R2A, UBQLN1, COPA, TSC22D3, ACER3, TMEM183A, FLOT2, TMEM163, RAP1B, EGLN1, SORT1, OTUD4, ARHGAP21, STXBP3, NUDT15, MXD4, TCAIM, HPS3, UBOX5, ADAM19, TSPAN12, NR4A3,
MAP3K3, CHMP1B, NRBP1, MXD1, CAMKV, E2F7, DBF4, CGGBP1, HDIP1, REXO5, HSPA9, CDK1, IGIP, NANOS3, SPAG5, IGFBP2, KDM3A, FOS, HRC, NR4A1, SSR1, AK6, PRKCI, GADD45B, AMFR,
SH3PXD2B, PIM3, TMEM254, ARL6IP5, ITSN2, RBM27, GLS2, P4HB, SEC23B, DST, ARHGAP11A, P4HA2, ZHX2, GNG11, TMT1A, LATS1, RICTOR, REPIN1, ING1, ADAMTS1, GLMN, RTN4R, SLC12A7, PYCR1, ZMYM2,
RBPJ, PTPN11, IMPA1, FHIP1A, PDXDC1, HYOU1, GPAT4, TMEM62, RNF138, RAB18, PAPOLG, SPICE1, MYOM1, PLK3, UBAC2, GPR107, MT1X, FBXW11, KLF7, JMJD6, SURF4, TPRG1L, SRGAP2C, PPM1H, ENPP3,
BLOC1S5, CACNA1C, RAB2B, LZTS3, COL25A1, ADGRA3, REEP1, UBE2O, PRKG1, TXNDC5, ULBP2, PPM1K, WASL, LRP1B, AHCYL2, EPB41L2, LRRC8B, TMEM47, COLEC12, IFITM10, CISD1, CDV3, CYB561, GPC4, SIAH2,
MSL1, PSMD7, GPBP1, ST3GAL1, COG7, DDX3X, CDKN1C, MYOT, SSR3, CTDNEP1, GANAB, PSME4, IL20RA, GRB2, S1PR3, RARG, PPARGC1B, SEL1L3, ASXL2, KAT8, YPEL5, ZNF263, SAMD8, PLEKHH2, KDELR3,
KIAA1191, SHROOM1, MAFG, TRMT6, REM2, HOMER1, SLC25A25, SLIT2, DUSP12, ALDH3A2, EPC1, CXCL10, RFLNB, KLK6, IQGAP1, MCTP2, SDC4, KPNA4, CFAP36, ACER2, DUSP14, SLC2A4, SEC14L1, LARP1B, IPMK,
GMPR2, PPIC, ADAMTS12, ARID5B, PDXP, BBIP1, CRK, YRDC, WAC, CELF1, H3-5, AGO2, NT5DC3, YIPF2, VGLL4, CFAP73, RND3, TGFB2, GNB5, SORD, YES1, C1GALT1C1, ZBTB1, DUSP3, TBL1X,
AMOTL1, CD79A, ZNF569, INSIG1, C1orf21, SNRNP48, UGGT2, DPP4, COASY, XAB2, RENBP, MIB1, STXBP1, NEURL1B, FUT5, HDAC9, DHPS, RDH11, ZNF616, SGK3, CLDN12, XPO5, TXLNG, PSPN, HADH,
ZNF385B, NUP58, CDH8, UBQLN2, PELP1, GSPT1, SC5D, ZFAND5, CEP350, APLP2, PERP, LPCAT2, BLTP3A, TMF1, PHYH, WDFY2, LRIG1, ARHGEF1, OSBP, MRPS5, CLASP2, MAFF, TMEM39A, KBTBD11, TIMP3,
PRNP, CCDC186, URB1, BMP6, SDHAF4, GOLT1A, PINK1, HIPK1, PITX3, PPP2CA, ACOX1, GNS, ANKRD50, MPC1, KLF4, SCRN1, BICD1, PIK3CA, C10orf88, ABHD2, TAF1D, OSGIN1, RPS6KB1, HSF1, CPVL,
PHF6, OPTN, PHF1, PITPNC1, DNAJB9, NCKAP1, RASL10B, NFKB2, SEMA6C, NAP1L3, NCS1, TBX3, ULBP3, LARP6, ACOD1, GCSAM, HECTD1, TTL, NALF1, CACFD1, GMNN, WHRN, PUM1, CACUL1, CRY1,
TMOD1, ZFP91, PRKRA, USP47, NR4A2, ENPP2, GLG1, SMAP1, ARMCX1, GRK2, WWC3, MTSS2, ARIH1, SCNN1B, SHC3, URGCP, CIB1, ARL5B, ERLEC1, KDM1A, PROX1, ZBTB44, JADE1, TBC1D9, RXYLT1,
ARCN1, MEAF6, NBAS, SPIRE1, AHSA1, HLA-E, DOCK9, GCH1, TRAPPC6B, ZNF536, TYSND1, RNF113A, MYO3B, YWHAZ, FAM174A, CLEC1B, N4BP2, RPN1, PGM2, SLC1A2, HBEGF, CLTCL1, CPED1, GPR180, USP28,
KIF23, FAM20C, HOOK3, PLEKHA3, CTBS, DNAJC12, PARD3, SZRD1, TMEM248, MED12, FAM131A, SLC9A7, GYG1, AKR1B10, PAPSS2, AVIL, SNRNP70, LY6E, SERPINI1, SLC39A9, SRGAP2, SMURF2, ZRANB1, SNX5, QKI,
OPN3, CCDC25, STX16, GPC2, DUSP5, CALU, NKX3-2, FKBP14, ANKRA2, OSTM1, MAPK9, NSUN7, ERP44, PCMT1, GPR3, ZBTB16, EXOC2, KIT, ERFL, LEPROT, ADAM22, STK40, IGFBP5, FOXK1, CCL22,
SHCBP1, PTPRH, SLC7A1, CYSTM1, CREG1, METAP1, YBX3, LHFPL2, NDUFA5, SEC22B, EIF4EBP2, NYAP2, SESN3, GJA1, IKBIP, DDX56, PTN, CEP120, NPNT, AVEN, HLA-C, FXR1, KCNE4, SGPP1, SIAH1,
PGM3, CALD1, RNF128, CXADR, ITM2B, EXTL3, KIF20A, SNCA, LONP1, MC2R, ATP6V0A2, MYO9A, ZNF652, FGD6, GOLT1B, FOXN3, NUCB2, DIAPH3, FEM1B, CORO1C, TBC1D12, CCNK, UBA2, RAB33B, RUNDC1,
KRT23, SRSF4, RTL8C, RBFOX2, DCTN2, MED13L, MED8, PPP1R15B, LGR4, MAP1LC3B, RC3H2, TRAPPC13, SLITRK5, RGMB, ST6GAL1, WDFY1, CCNG2, JKAMP, KIAA2013, RNPEPL1, AOC3, GPALPP1, RPL36AL, FAM107B, UXS1,
AQP2, FOXG1, ZBTB18, SLC6A15, BRINP2, TMEM263, MOB1B, SRSF11, SELENOK, SEC24D, FMNL2, SESTD1, ETV5, GFPT1, PLK4, RBMS1, ANO3, CEP57, GADD45A, PJA2, SOCS3, USP11, ARL4A, HOOK2, LUZP1,
CCNG1, BCL11B, SLC31A1, CTDSPL2, CAB39L, TAS2R10, RAB43, PRR11, OBSL1, ZNF133, TRAM1, CFH, DENND10, MAN1A1, AFTPH, CEP20, ZBTB38, PPP3CC, USP38, C12orf76, EPHB4, LIN7C, LTAP1, SLC2A12, USP13,
TMED2, S100A2, SCML2, DDR1, PDE3A, TIPARP, DKK2, INHBA, CDCA8, RIC1, IMMP1L, ERO1B, ZNF189, MORF4L1, RNF19A, ELK4, EIF3I, CCDC9, LMNA, BKGD, EFNA5, EPCAM, RABEP1, WDR26, BCHE,
SPATA13, EPOR, NNT, HEY2, NFAT5, FAM219A, UGT3A2, JOSD1, RIT2, ARF6, CNOT8, NCEH1, NGRN, CTNNA3, MBOAT1, ETS2, KIAA0513, MTM1, TNFSF9, NUF2, SELPLG, PDK3, PLA2G12A, TMED10, ZYG11B,
MYO1B, FAT1, TUBB2A, MS4A13, CYP11B2, ITPKA, IGFN1, C19orf12, ZBTB11, C2orf69, SLC26A11, MOB4, LITAF, SLC67A2, TSHZ2, HMGB2, KCNK3, KLHL28, PIK3R1, COL15A1, C4orf46, CREBRF, ATG12, COA1, ZNF146,
FNIP1, HDAC5, TNPO2, CPNE1, TGOLN2, AKNA, TBC1D8, KCNA4, TRIM38, ATP6V0A1, BMF, KIFC3, ARL6IP1, TINF2, HCFC2, RP9, PNPLA6, CAMK2N1, PLD6, FAM3C, COL13A1, PROB1, POU1F1, ZCCHC14, GMCL1,
KDSR, IFFO2, SAV1, PPP1R1C, CEP170B, CBL, PHETA1, CDKN1B, CHMP5, RHEB, YY1, STK11, DGKE, TWF1, MBNL2, ATP7A, GAR1, TASOR2, CHMP2B, TGDS, DDAH1, REEP3, TESK2, ETV1, SYNGR3,
KLF6, GOPC, MRAS, ARPP19, LSM14B, ST3GAL3, FZD7, CEP85, MYL12B, TRIM35, SYNDIG1L, OSGIN2, PPTC7, NCAPD2, PCMTD1, GOLPH3, TMED7-TICAM2, KBTBD2, POLR3D, RASSF1, TACC1, ERMP1, MGAT4A, UBE2C, C18orf54,
WIPF1, GABARAPL1, RAB12, ZNF277, TM2D1, MBNL1, MKX, SOWAHD, NEFL, PLA2G4A, GRB14, LAMB1, NT5C3A, KLHL31, GNAI1, ARL4D, LIX1L, PEX13, RAB3C, EDEM3, NEBL, FBXO11, STX3, SLC35F3, COG6,
TAPT1, HEXB, NOMO2, MMD, TRIML2, RUVBL2, RHOQ, LAMC1, JADE2, LMAN1, MARCHF11, CCNI, APP, NANS, PLEKHF2, SLC71A1, GPR155, LIMS1, PRKAR2A, MYDGF, LAMP2, WBP11, PFN2, HECA, BUB1B,
LYSMD3, STN1, HAGH, CYP2A6, SOCS2, TUBA4A, DOK5, ARF1, SFXN3, PPP3CA, ACBD3, PRKAR1A, RXRB, CDC14A, MPP7, BEST1, SLC39A7, MTHFD1L, NEMP1, CAMSAP2, SCML1, UBE3A, TMEM91, MYH16, CENPH,
VAMP3, TRIM37, USP2, RNF20, SNAPC3, PDE4D, SLC1A1, LRIG2, DNAJC3, TMEM231, HMGXB3, CNKSR3, CHEK2, DYRK1A, TNFRSF19, MYRIP, SLC24A3, RAB35, CORO7-PAM16, MYO1D, CYLD, ESR2, PKIA, CERK, STK26,
BBS2, C1orf54, JPH1, NDC80, NOAZFP, TEP1, ATP11B, FAM169A, DEPDC1, C2orf66, STX12, POLR1F, STK17B, CANX, SYNE1, CADM2, AHI1, MED23, MCFD2, ELOF1, IL2RB, ARG2, ZDHHC3, AKAP9, SUN2,
OPHN1, MELTF, MOGAT2, DNAJC10, AXIN1, IL17D, THSD7A, MPP3, GNL3, MOGAT3, MTCH1, GAD1, KYAT1, GAS2L3, TAC1, GLCE, BTG3, DENND5B, METTL23, RUMY3, ERGIC2, GLB1, PBXIP1, RAB11FIP1, RNF150,
HSP90B1, TVP23B, ATP8B3, CCND2, AHR, AEN, MAP3K2, SLC3A2, FEM1C, ANGPTL3, SLC16A7, ATE1, UQCRC2, FCHSD2, PHKG2, COX7A2L, NPR1, VDAC1, CYP2S1, ANXA2, HSPA4L, BACH2, GNL2, MEF2D, CD55,
ABL2, FRAS1, MAP3K21, ZBTB21, SPMIP5, SREK1IP1, CUL7, FOXD3, PCNP, PDZRN3, PPM1D, TSLIG3A, ABRACL, IQGAP3, PKN2, NRN1, ATP11C, ACTN1, SOCS5, POMGNT2, TENT4B, MITF, NXPH3, MTSS1, TLE1,
B2M, SEC13, CNOT1, RUMY4, DUSP16, PPY, SACS, ATP10D, CCNI2, SH3BGRL2, SLC30A4, GUCD1, IPO7, APIP, TMEM170A, KLF16, SHISAL1, FBXO32, NCOA7, RBBP6, VDR, XBP1, AMPH, CMPK1, COPZ1,
TBC1D22B, DUSP4, CTNND2, FAM177A1, NEK2, LPIN2, PCSK2, BLTP3B, FOXN2, HSD17B14, LIN9, ACHE, CLUL1, PPIG, SPAG7, TMEM81, SEMA4C, RARB, ZNF697, APAF1, ODF2, IL13RA2, PTPDC1, AHCYL1, LNPK,
TMTC1, FBXL3, CCNB3, VEGFC, BDNF, HSPA5, VAT1, CERS6, ENTPD1, TBL2, ATP2B4, YWHAG, SESN2, RORA, EGFR, C9orf72, UBXN10, PLPP3, DIP2A, ATRNL1, SELENOS, SETD7, B4GAT1, FBXO38, GNB4,
PEX6, A2M, EIF4B, ZNRF3, ERO1A, MC4R, CAB39, ITGB1, KIF5B, CAP1, SUCO, TFG, FLT4, MAPK4, SGO1, RACGAP1, INPPL1, DGKD, SLC11A2, PXYLP1, PLPP6, FHL2, ZNF821, ARFGEF2, CARD8,
LINS1, AMBRA1, DCP1A, RALGAPA2, SGMS2, CDC42BPA, IDH3A, NMRK2, SNX30, YWHAH, DGKH, NR2C2, DNAJB2, POLD1, EAF1, RMC1, FGFR2, IL13RA1, MEF2C, EXOC6, LMBRD1, FSTL1, SBF1, SPAST, DAGLB,
FXR2, SUN1, SLC38A1, SERP1, USO1, KLF5, MAPK6, PRKAB1, NUDT10, KPNA1, MED13, SCAMP1, SEC61A1, ENDOD1, KCNK1, POLGARF, ATP6V1E1, FCGRT, MAN2A1, RRP12, ITGAV, HACD3, STK24, CREB3L1, RASD2,
STX2, CPEB2, BACE2, KPNA2, P4HTM, SMIM3, ATP1B3, INPP1, BCL6, SMC5, SDCBP, LCA5, CKAP2, EEF1AKMT4, CCDC80, RHPN2, FKBP7, RNF122, GDAP2, INKA2, ZFP36L2, MYH15, PDE5A, PRKD3, GGPS1,
EIF1B, KLF11, SLC22A17, SRP72, MILR1, TMEM87B, CACNB4, PNPLA8, RASAL2, FAM13C, CDIP1, SLC12A4, ESYT1, MBD4, ACP5, TNPO1, NRIP2, TENT2, RRAGD, TMEM245, TSPAN3, RSRC2, TBC1D4, KLHDC10, PITPNM2,
ITFG1, CLCN6, SLC30A1, TYRO3, ZBTB10, SGCB, ABCC5, TMPO, DUSP8, RGS2, CREM, CYBRD1, CTNNAL1, CDK15, CCNB1, MAPKAPK2, HIF1A, EIF4A2, TAX1BP1, ANKRD37, NDE1, CYP11B1, ALKBH5, IDH2, PANK1,
DYNC2LI1, TANK, FOXO3, CCDC93, TMPRSS11B, LGI2, ORM2, CD63, ITGB5, MYB, PPP4R4, PRDM10, HGSNAT, LTN1, PER1, GOLIM4, CHRFAM7A, PRIMA1, MLLT3, KICS2, DERL1, SLC39A8, H2BC12, NR3C1, HLA-B,
ZDHHC2, ZMYND11, TMOD3, INPP5A, TMED5, KIF3A, GUCY1A2, FBXO33, TLCD3A, KLF9, MAST2, TMEM38B, ADGRG6, TMEM87A, TEC, RNASE3, GLCCI1, POGLUT3, CLCN4, RNF10, ASPH, USP32, VPREB3, RGS3, IRS2,
XYLT1, SLC47A1, RAB11FIP4, LRP8, RNF152, DENND4B, SRPK2, SLC22A12, NID1, MIA3, TERF2IP, TTC17, KLF17, WWC2, CENPN, RORB, PCDH10, RNF24, NID2, HACD2, PTS, NCAPD3, RBM12, SMURF1, BUB1,
PPP2R5E, AP3S2, RAB4B, LONRF2, P3H2, UBE2R2, COPB2, AKR1A1, TMEM33, MAP2K3, HSF2, HSPB7, COX6A2, FLYWCH2, HECTD4, TFIP11, HIVEP2, CSNK1G3, HECW2, SACK1G, SRP68, SLC19A2, INPP4A, ETV4, TMED4,
PPM1A, SLC25A4, TXNDC16, CNOT6L, ADAM17, PPFIA4, RAVER2, MIER3, WIPF2, ACACB, SS18, ECT2, RIMBP2, PRXL2C, OVGP1, LRRC52, PLK2, CIART, SMIM29, CYTH2, PCK1, TXNRD1, ANKRD12, YWHAQ, RNF19B,
KRT10, RAN, NASP, NKPD1, PCYOX1, GPRC5A, NGEF, KDELR2, PDCD6IP, CD24, ZFYVE27, PRC1, UFM1, MAN2A2, MXD3, NRAS, NBEA, NDRG4, RNF144A, RAI14, RAB5A, CCDC77, GPBP1L1, KCND2, AIDA,
CCNT1, CX3CL1, XPR1, AEBP2, IP6K2, P3H1, INSR, CNBP, ZDHHC7, SNW1, GPX7, TRIO, PLPP1, NPC1, BCO2, NECTIN1, HSPA2, IL6ST, AP1AR, TRIM11, SKIL, MPG, SEC24C, TGFBR2, RIPOR2,
HSPA13, VANGL1, PTPN23, MEIOB, NXN, PHF24, MINDY2, MYO6, CNNM2, CA14, KATNAL1, CSRNP1, TRIM27, IQCJ-SCHIP1, LRRC59, HERPUD1, HBP1, ZNF519, BAZ1A, H2BC15, HEATR5A, NRP2, EGFL7, BOD1, SLC38A2,
RAB3A, SNRPA1, SLC2A13, MICU1, EEPD1, WIPI1, PPP1R26, ZBTB41, ATP2A2, HABP4, COL11A1, ARF4, TESMIN, PROC, B4GALT4, ENPP1, AGPAT4, COX17, DACH2, KLHL21, SIX4, DDX6, CLTB, VAMP7, JMY,
GDNF, PPIL1, MXI1, LEPROTL1, CSRNP2, MIDEAS, LMBRD2, TNFRSF12A, CYP39A1, PURB, RELA, ILRUN, PFDN2, MICA, KNL1, LAPTM4B, PIGX, CPA2, TIMM50, PHACTR4, SEC24A, COPG1, SBDS, ODR4, REST,
PLEKHH3, HIPK2, TMED3, ESCO1, PNISR, SNX10, PHYKPL, MARCHF4, FGF21, MAP2K1, RAD54L2, SLC25A40, NPRL3, ZNF451, YTHDF3, HOXA13, MAP3K5, ZSWIM4, FOXQ1, LIMCH1, VGLL2, THAP2, SLK, SEC63, WHR1,
CLIP2, PIGK, EXPH5, PTPRD, TRIM7, NBPF14, FZD10, CIMAP2, PPARA, TMEM65, GK5, POC5, AP1M1, CERS2, AURKA, MARCHF6, PHF7, POU6F1, SRGAP2B, UTRN, CEP170, TOP2A, ZFAND1, CD44, NR1H2,
HACD1, PPP2R5C, TBC1D23, SEC31A, PDIA3, TUBB4B, SERPINE2, TRIM2, CA5B, MSI1, EHD4, ALAS1, ICMT, TPST2, STAT3, SNN, SEC14L2, MAPK8IP3, KIF22, EZR, UACA, IFNGR2, TTBK2, NSF, RASGRP3,
UAP1L1, SLC25A36, EOLA2, MEGF9, CCNA2, TLR2, SRPRA, DLGAP5, CABLES1, STBD1, SERTAD2, ZNF862, TMEM64, PTTG1, ID4, CHORDC1, SFXN1, CD46, ESRRG, SON, PRKCH, ERLIN1, DNAJB11, TBC1D1, BTBD1,
ALDH18A1, KAT6A, DOC2B, RAPGEF1, IRF2BP2, PHKA1, SLC25A30, FNTA, CDC20, P4HA1, RBM47, VSX1, IGFBP3, PTK2, PHC3, MTX3, RAPGEF4, SEMA4B, RELT, SLC6A6, PDLIM5, AHNAK, SIRT1, UBE2S, SCG2,
MORF4L2, PPM1B, ATP9A, SCN1B, SPRYD3, STARD8, BET1L, HMGA2, DLC1, PFKP, TTK, PUM2, HNRNPL, MTCL1, APPL2, ZNF148, RAPGEF6, SUN3, SNTB2, CXXC1, ITPRID2, MKRN2, RAPGEF2, FREM2, ARHGAP18,
ABHD17B, FBXO31, SV2C, TCF7L2, KIRREL3, POLK, FOXC1, CASK, IDS, PGAP4, WDR36, KLHL24, BTBD3, MUC15, GTPBP1

Down-regulated or lower (1145):
NIFK, IFIT3, IGSF3, PDZRN4, MMAB, STRA6, ZNF225, HMGN3, ZWINT, TMEM74, SSH2, NUP155, MEAK7, SHOC1, EDNRA, IQCK, ALDH5A1, PNPLA1, ZNF37A, SLC25A41, ADAMTS5, GINS3, ARMCX2, FHAD1, FAM9A,
MACROH2A2, RBL1, FOXRED1, NCAM1, AKAP12, PHYHIPL, ST8SIA1, ABCA1, ZNF429, KCTD18, WDR17, LMBR1, PRP4K, CCDC167, TCTN1, CCDC141, PACS2, BBS1, ODF2L, CAPN7, DLGAP1, RRM2, HSDL2, SCD, XRN2,
TCERG1L, TCIM, ASMT, SLC16A9, SLC30A10, CAMKMT, NIBAN2, C1GALT1C1L, PLCL2, CMBL, USP40, FEZ2, NKTR, TAF9B, WDR31, PAPOLA, CHGB, ZNF619, KDM8, TAOK2, SATL1, MYO10, SLC19A1, ARPIN-AP3S2, ORC5,
WDR90, MTRES1, TFDP1, DIXDC1, TRA2A, FERRY3, PRSS23, CAPSL, ZNF883, POFUT1, POLA1, PPIP5K1, DHRS1, CROCC, SLMAP, KLHL22, MAPK12, EPHB2, PLEKHA4, AMER1, APCDD1, PARN, LRRFIP1, RCOR3, SHFL,
ZDHHC15, GSTA1, GRHPR, MARCKSL1, ZNF765, SP140L, NDRG3, NPY1R, PRR29, SAMD9L, NDUFA3, EXOC7, ARHGEF9, FBXW10B, SCARA5, HNRNPR, SEMA7A, STXBP5L, ARHGAP24, BCL7C, CHL1, MOCS2, ABCD1, YTHDC2, DYNC1I1,
ARHGEF3, MLH1, GSTA4, DSG1, SLC35E2B, RAPGEF3, ZNF488, FABP2, FKBP5, RRP36, THOC7, CAPN2, ATXN1, ST6GALNAC5, BCAS3, CNOT10, ZNF664, SERINC4, C6orf58, ZNF79, MVK, RWDD2B, DNMT3A, ZSWIM5, CDON,
GSTK1, DOK7, DGLUCY, RAB36, ZNF544, PCDHB8, CDC7, CEP131, OSBPL7, ZC3H4, DHX57, TIMM8B, HSF2BP, ESR1, PAICS, ASPRV1, ITGA1, TMEM54, PRTFDC1, ZBTB12, MAOA, CCDC74B, NR5A1, CCDC71, ETFBKMT,
CYB5D1, NFATC2, SORCS1, SCARA3, PKN1, CPLX2, IARS1, WASHC5, PLXNC1, PEX3, EFNA4, MARCHF8, PHKB, ST8SIA5, RBM3, SLC25A13, HIBADH, RHBG, BRIP1, TEX261, CLCN2, ZNF638, SNX18, OLFM1, THOC5,
VPS39, MYRF, ALKBH6, MTMR4, ADCY7, IGFLR1, FAM171A1, GNRHR, NRGN, HNRNPDL, EFEMP2, REEP2, GOLGA1, PMEPA1, CHAF1B, DCAF6, GRIK4, NIPAL2, TMEM98, ATP2B3, COL26A1, JADE3, MCCC2, TBC1D2B, DHRS11,
EFR3A, SCD5, MAPKAP1, CPLANE1, DDX49, PTGR1, SLFN13, CTTN, SAMD15, MMP15, DARS2, DIS3L, CBY1, TSPAN33, CNOT9, NPTN, MCF2, NOSTRIN, TOX4, AFF3, ANKEF1, VPS36, ACSL6, PARP4, ZNF268,
RPP40, TCEA3, CHD1L, MPV17L, ENHO, PRAME, SLC8B1, MCCC1, PYGB, MUS81, PRSS35, FAH, KCNC2, IFT25, CLDN16, MCOLN1, EAPP, CD5, CDC16, TRAK2, PHTF1, DHRS2, TMEM25, DNAJC11, ZNF528,
SRRM3, PLEKHO2, ALX4, PCDHA4, CNIH3, LAMB4, TXNL4B, SIRPA, PTDSS1, SLC36A1, USP49, PCYOX1L, FRYL, ACP3, PLCE1, SEPHS1, VPS9D1, MRPL1, TRMT2B, TEX10, TAFA4, RTL5, TKFC, ZNF589, ANKS6,
ABCG1, AGTR1, ERBB2, DPYSL2, TP53RK, NCLN, AMDHD1, F2RL1, PSMD6, ARL17B, FIGNL1, VGF, TMEM179B, ZDHHC6, CCDC160, SLX4IP, CGN, DGCR6L, PKP2, SFR1, KIF26A, CLDN1, PYM1, SREBF1, ABCG2,
FBXO10, SHPRH, BBS10, ANAPC4, TSPYL4, B3GAT1, PLEK, EPN3, ANP32A, DNAJC6, ING3, TTC12, PNMA8B, ZNF75D, GEMIN5, ZNF287, FGFR4, CACNA1D, LAMA4, SPAM1, DNAJC22, CHPF2, MACROH2A1, PLSCR1, SRBD1,
FLNB, GPR162, PTGS1, PYCR3, RHOBTB1, URM1, PCDHGC4, SCN1A, ANGEL2, L3MBTL2, SDC3, UTP4, VAV2, FMO4, HERC6, NECAB3, RNF216, MTMR11, NSUN2, MMRN2, MYO5C, SIGIRR, RBM14-RBM4, INTS3, LRRTM2,
STX10, RBMS2, STMN3, C21orf140, PLAA, DTNA, ACAN, AQP11, CCDC138, PRKCQ, MCM7, ZNF502, MAPK13, ITGBL1, LDB2, POLR1E, ST6GALNAC3, HSPA1L, ACTN2, SCAMP5, FCHSD1, ANKFY1, XPA, RETSAT, NR3C2,
ZNF470, NBPF1, DBNL, SF3A3, PDCD5, PTPRG, OPLAH, ULBP1, ARMCX6, ASTN2, GLIPR2, LIN28A, DLGAP3, SDCCAG8, PRPF6, COX20, CCNE2, NR2C1, VSTM4, CTDSP1, CDC42BPG, DZIP3, PCSK6, FAM13B, FGFR1,
PCBD1, BRF1, ARHGEF10L, ACVRL1, TMEM260, ZW10, DCAKD, RASSF2, MICAL2, TEAD4, ZNF33B, MARCKS, DTL, NREP, MUC5B, SV2B, ACSS1, PLCB1, PDE9A, SLC27A6, SKA3, SLC38A10, TTPAL, RNF130, ENC1,
NEDD4L, DPYSL5, TOM1L1, ZFYVE16, MYZAP, TLR3, ZNF610, DHFR, PRKAR1B, NCDN, SMIM10L2B, KLHL42, UTP20, IGDCC4, AGAP1, UBP1, INHA, MTG1, POP5, HEMK2, ANKRD6, AP2M1, BIVM, ZNF326, OR6T1,
FXN, PIK3C2G, TBCD, KRTAP19-1, HNRNPK, TTC31, TBC1D5, TCF25, RTL4, DNAJC14, DOCK10, CAMK1, CARS2, FBXO44, PCK2, SLC39A3, SPIDR, LMTK1, ERBB4, HNRNPU, LARGE1, VCAM1, CTNNA2, ZNF300, CCDC181,
CHMP6, ZMYM4, TCF19, PDPN, SCRN3, PPP3CA, ZNF28, KANSL1, EFNB1, FAM81A, HOXB13, IFI44L, CMTM3, WDR19, GSPT2, CARD6, C6orf47, HIVEP3, AXDND1, SOX13, HGH1, UBE4B, TMEM37, TSLIG2, UBXN11,
BBS9, LRRC75A, TXNIP, ZDHHC4, PPP1R9A, DCLK2, SLC68A1, MECR, FAM120C, EDA2R, TRPC4AP, SFMBT1, ADGRL3, SYP, CYFIP2, RUNX1T1, TRIP4, NABP2, AIF1L, VPS41, ACTR10, ARRDC4, ARHGEF40, NFS1, HNRNPH1,
TMPRSS4, ETHE1, CENPVL3, ZNF347, GMPR, TMEM250, MRPS31, PCLO, UBR7, PRMT7, POLR3H, B9D1, CEP78, MCC, PABPC1L, NCBP1, BICRAL, RALGAPB, HNRNPA1, NDRG2, ARPC2, CENPU, MORN1, ZNF658, WNK2,
AGK, RGS8, PDE2A, ERICH6, TSEN15, PRKDC, SFPQ, EDNRB, RFC2, TIMP2, HELLS, CASP2, TEX15, SYTL2, PRKD1, IFT46, EIF2B1, PIGV, PIGG, RUNDC3A, RBM4B, SEMG1, LINGO1, CPSF6, CYRIA,
AK7, AKAP6, PYGL, CAMK2B, PJA1, OGG1, ELOA, HPS5, ZDHHC1, GPR22, ATG2A, ISM1, ZDHHC11, FAF1, UBIAD1, TRIM26, EEF1B2, CABYR, ACADSB, MAEA, CENPP, IKBKE, ZNF84, GRIK5, PYROXD1,
KRABD3, PABIR3, SNRNP35, JMJD4, UNKL, PEPD, LRBA, LYNX1, UPF2, TRUB2, EXOC3L1, TRMT10C, CHRNB2, PFAS, CCDC74A, KATNA1, CORO2A, IFIT2, BAHD1, ADAM23, GALNTL6, ANKH, AP1S1, PKD1L1, RELL2,
SRSF2, RPS6KC1, TMEM200A, BCLAF1, IFI16, U2AF2, KAT2A, CARD16, LOC102724560, SAMD3, SPACA9, AP4S1, PECR, GSN, SLC23A1, WNT4, RYR3, MRPS11, SIGLEC11, ZNF112, CIRBP, JPT2, PCDH20, KIAA0319, MAN1C1,
GPRIN1, TPCN2, SNX1, NOP56, SULF2, BAIAP2L1, SRD5A3, OAS3, DOCK1, PPP4R1, DPP10, INO80, NEXMIF, PON2, SUPT20H, PGBD5, RAD51C, C9orf43, DCLRE1B, ESS2, AFAP1L1, GART, FUS, LTBP3, KCNB1,
UBE2E1, LCMT2, AMOT, TMEM139, TRA2B, METAP1D, CYP21A2, STYK1, CBLN3, IGLON5, ENTHD1, CILK1, KLHL20, DHCR24, HYDIN, HSPH1, PRIM1, HSD3B2, FMNL3, SULT2A1, ZNF521, NAA40, CKMT2, SLC25A20, ECHDC2,
CTSC, MORC4, TEX9, GEMIN6, TERF1, JPH2, ZNF91, FAM168A, HNRNPM, WDR4, NAA10, CLASP1, KCNJ5, FUZ, HSPA8, CEP41, ARMCX5-GPRASP2, PPP1R3E, SPATA20, ZFP90, SFXN2, MCM5, PHLDB1, KCNN1, SLC38A6,
MAGI2, RFXANK, IL1R1, TMEM255A, SEPTIN9, TDRD5, ADSS2, FAM107A, CNPY4, GINS2, SPATA31H1, ULK4, SULF1, HNRNPD, NAP1L2, RAB39A, ABCB8, KPNB1, TTC14, LRRC49, SLTM, ZNF761, BBS4, MINDY1, IFT88,
SSBP2, KLHL4, PLTP, MSTO1, DNAJC2, CDH12, TRAF3, ZNF655, XYLB, CLYBL, EIF2S3, MMP12, FAM111B, CYP3A5, CD83, UPF3A, THOC1, DOCK3, EHMT1, C4orf50, FBXO9, SLC27A4, MGAT4B, RORA, SLC35B4,
BRME1, EYA1, ARAP1, WDR35, B3GALT6, FSD1, IL23R, CEP290, PSIP1, FPGT, ZNF605, BRCC3, HSPA12A, YWHAB, RBM4, NSG1, DOCK7, UTP14A, PGM5, WDR76, GRK4, ZNF493, SRR, GDAP1, EFNA3,
MAPK8IP2, MTFR1L, ZIC3, TLR6, CLN6, ASCC3, VIPR1, MRPS10, DYNC2I2, STIMATE, NOL10, FLRT1, COPZ2, SELENOP, TCTA, OLFML2B, HDAC4, UBTF, KCNH3, TEX264, GUF1, STX18, MATR3, EBNA1BP2, SLC44A4,
SMOC1, SEC14L2, ANAPC5, SERPINA7, SAMD9, FAAP100, ZNF512, PPCDC, PEG10, VPS52, MAT2A, PRMT6, PTCHD4, FBN2, CAMSAP1, XNDC1N, CCKAR, GASK1B, GTPBP10, HDAC1, R3HCC1L, ZNF471, DDX28, DTD2, PSPC1,
TMEM145, ZNF750, RHOF, WFDC13, MAP3K15, SPHK2, EHD3, MNS1, SMARCD2, CDCA7, ZNF518B, MAP2K6, PTGES2, BCL2, PAQR5, ENSA, DSE, LRAT, ENO4, ZNF606, MID1IP1, SEC14L4, PDE7B, MAPK8IP1, HARS1,
LRIG1, HHIPL2, KIAA0930, PDGFD, CFAP410, GSTA2, CCN3, DGCR8, C19orf84, FYCO1, CCM2L, LRRC23, EPM2AIP1, ACAD8, TSPAN11, MTARC1, PRNP, FAM13A, GAMT, RNF187, TDRKH, GALNT18, DCLRE1A, CALB1, NUP54,
FKTN, SLC38A1, AGO1, L3MBTL3, NCOA5, TIGD2, FGF13, BCLAF3, EFTUD2, EEFSEC, SPECC1L, MKS1, TMEM131L, FBXO40, ZNF207, USB1, NICN1, ALG1L2, PCDHB11, CLCN7, ELOVL3, RAD51D, BCL11B, PODXL2, DHFR2,
TFCP2, SAMD12, GAS7, ANGPTL1, ADCY8, IL1RAP, CSE1L, STAG3, ROGDI, MRPL24, TM7SF3, PIGM, CGREF1, TMEM164, ZNF780B, UFD1, VSNL1, KIRREL1, SUMF1, EHMT2, CDH11, ALG1, POU4F1, KCTD12, PLCXD1,
IFT70A, PCDHB5, NUP188, GPS2, PATZ1, ZSCAN30, AK1, GSTT2B, FOXN4, CCDC87, YAE1, ALAD, ABAT, STK32A, IGF2R, ADAD2, B4GALNT4, BCKDHB, MRPL57, MRPL16, POLR3C, FAIM, DNAJC5, DNM3, ZDHHC12,
SNRNP25, REEP6, AK2, CELF5, EXO5, PPID, PRPF31, STK11IP, EPHX2, NT5DC2, ZNF428, ZBED8L, WDR48, WDR3, STK36, ZNF135, TESC, MRM2, PAQR4, NAV3, SRSF6, LSAMP, SP6, SLC2A6, PNMA2,
GYG2, LENEP, OXLD1, DPH7, RHBDL3, BRD3OS, MSH3, PDK2, ZNF596, GLE1, DOCK8, CHD3, DAB2, MCM4, C12orf56, ZNF76, WASF3, ATCAY, MUSK, LRRC38, SAMHD1, ATG7, POLA2, GPATCH4, SLC26A1,
DDX46, GFUS, ZNF324B, CMKLR2, TMEM184A, DHX9, GRAMD1B, MCRIP1, MMP24OS, SNX24, ZNF200, IFIT1, RAB39B, VMA22, CHML, AP3B2, NLK, FASTK, SPOCK1, SPG11, CC2D2A, ATP9B, ABCA8, NUBPL, CDK5,
ST3GAL6, C14orf132, FECH, PBLD, LYRM2, MED22, CREB3L4, FAM228B, MSI2, C1QL4, GPR61, MRPL40, ARHGEF6, UNC13A, ZNF229, REPS1, DNAH12, TTC38, SLC35G1, FANCG, SAGE1, PALD1, DNAJC30, TUG1, UBL7,
FIBP, DDX42, IFT70B, TSPAN1, FAM149B1, PCYT1A, WWOX, F8, TRPC5OS, MTA3, CENPS-CORT, NANOGP8, ZNF180, KCTD14, ARHGAP26, HPS1, DYNLRB2, UROS, LRRC45, KAT14, ZNF45, INTS9, PPHLN1, ABCC10, FGD3,
KIF4B, TPP2, LLPH, NTM, SPEF2, CYP26B1, ABCA5, GLTP, ASB16, PSMD5, RASGEF1C, TBC1D24, SLC4A2, SHROOM4, PRKD2, SMARCD3, DDX53, DCAF8L2, GOLM1, TCFL5
